Organism: Homo sapiens
Source: Harmonizome dataset Carcinogenome Chemical Perturbation Carcinogenicity Signatures
Set type: small molecule perturbation
Association: gene-small molecule perturbation associations by differential expression of gene following small molecule perturbation
Measurement: gene expression by L1000 assay

Increased expression (35):
- ST3GAL5 (ST3 beta-galactoside alpha-2,3-sialyltransferase 5)
- TLR4 (toll like receptor 4)
- EML3 (EMAP like 3)
- EPHB2 (EPH receptor B2)
- WFS1 (wolframin ER transmembrane glycoprotein)
- SLC25A14 (solute carrier family 25 member 14)
- COMP (cartilage oligomeric matrix protein)
- TPD52L2 (TPD52 like 2)
- DDX10 (DEAD-box helicase 10)
- AXIN1 (axin 1)
- HERC6 (HECT and RLD domain containing E3 ubiquitin protein ligase family member 6)
- EIF4EBP1 (eukaryotic translation initiation factor 4E binding protein 1)
- CEBPD (CCAAT enhancer binding protein delta)
- H2BC12 (H2B clustered histone 12)
- AOAH (acyloxyacyl hydrolase)
- C5AR1 (complement C5a receptor 1)
- GGH (gamma-glutamyl hydrolase)
- DHRS2 (dehydrogenase/reductase 2)
- CENPT (centromere protein T)
- LILRA6 (leukocyte immunoglobulin like receptor A6)
- TLR8 (toll like receptor 8)
- FPR2 (formyl peptide receptor 2)
- CLEC7A (C-type lectin domain containing 7A)
- TNFSF12-TNFSF13 (TNFSF12-TNFSF13 readthrough)
- PCCA (propionyl-CoA carboxylase subunit alpha)
- CCR1 (C-C motif chemokine receptor 1)
- TBXAS1 (thromboxane A synthase 1)
- XAF1 (XIAP associated factor 1)
- GNA15 (G protein subunit alpha 15)
- MARCHF1 (membrane associated ring-CH-type finger 1)
- LSM14B (LSM family member 14B)
- ATP6V1B2 (ATPase H+ transporting V1 subunit B2)
- RTCB (RNA 2',3'-cyclic phosphate and 5'-OH ligase)
- MTARC1 (mitochondrial amidoxime reducing component 1)
- CYBB (cytochrome b-245 beta chain)

Decreased expression (25):
ENOPH1 BAG3 ANXA2 COG7 SCYL3 S100A4 CANT1 BPHL NGRN ARID4B CLPX GCNT3 ALDH7A1 POLR3E SUPV3L1 HTRA1 CITED1 HSPA1A NEFH BCL9 TM4SF4 QRICH1 TIMP1 CCDC68 CERS2

Gene list: CRCGN016_MCF10A.WT.HP_24H:L02
sorbic-acid 33.1 um perturbation at 24 h in MCF10A.WT.HP (Carcinogenome)
